Increased resistance to bacteria in HT-29, Salmonella enterica serovar Typhimurium 300.0 MOI
Homo sapiens, BioGRID ORCS

KO of the hit gene results in improved growth in the presence of Salmonella enterica serovar Typhimurium, suggesting normal function of the gene is needed for cytotoxicity|The authors performed the screen using two Avana sub-libraries, these are the results from sub-library A

Cells: HT-29 (Colonic Adenocarcinoma Cell Line)
Setup: Bacteria Exposure, 4 Passages, Salmonella enterica serovar Typhimurium 300.0 MOI
Phenotype: response to bacteria
Library: Avana (CRISPRn, knockout, Cas9)
Format: Pool, positive selection
Genes scored: 19647
Analysis: MaGeCK
Hit criterion: Score.2 (p-Value) < 0.001
Study: Zhang H (2020), PMID 33172989

Hits (154):
- IFNAR2: MaGeCK Score 3.01e-15
- TYK2: MaGeCK Score 6.87e-15
- IFNAR1: MaGeCK Score 8.24e-15
- JAK1: MaGeCK Score 1.58e-14
- IRF9: MaGeCK Score 2.12e-14
- STK11: MaGeCK Score 3.59e-14
- STAT2: MaGeCK Score 7.82e-14
- STAT1: MaGeCK Score 1.05e-13
- CCM2L (CCM2 like scaffold protein): MaGeCK Score 1.05e-09
- HELZ2: MaGeCK Score 1.64e-07
- NECAB3: MaGeCK Score 2.39e-07
- TM9SF4 (transmembrane 9 superfamily member 4): MaGeCK Score 3.12e-07
- RBM38: MaGeCK Score 4.6e-07
- PDS5B: MaGeCK Score 6.17e-07
- DNMT3B: MaGeCK Score 6.24e-07
- RBFOX2: MaGeCK Score 6.85e-07
- DAZAP1: MaGeCK Score 6.92e-07
- NNAT: MaGeCK Score 6.95e-07
- XKR7 (XK related 7): MaGeCK Score 1.04e-06
- CELF1: MaGeCK Score 1.09e-06
- TLDC2: MaGeCK Score 1.11e-06
- ACTL10: MaGeCK Score 1.58e-06
- ZNF217: MaGeCK Score 2e-06
- CNBD2: MaGeCK Score 2.01e-06
- SPAG4: MaGeCK Score 2.44e-06
- KIF18A: MaGeCK Score 2.53e-06
- KMT2D: MaGeCK Score 2.62e-06
- TFAP4: MaGeCK Score 2.72e-06
- ASXL1: MaGeCK Score 3.07e-06
- ADA: MaGeCK Score 3.18e-06
- ACOT8: MaGeCK Score 4.38e-06
- CPNE1: MaGeCK Score 5.16e-06
- SCAND1: MaGeCK Score 5.18e-06
- ID1: MaGeCK Score 5.45e-06
- HM13: MaGeCK Score 5.74e-06
- BPI: MaGeCK Score 5.88e-06
- MTCL2: MaGeCK Score 5.88e-06
- TGIF2-RAB5IF: MaGeCK Score 6.04e-06
- IPO9: MaGeCK Score 6.18e-06
- FOXS1: MaGeCK Score 6.47e-06
- MMP24: MaGeCK Score 6.73e-06
- SPINT3: MaGeCK Score 6.84e-06
- EDEM2: MaGeCK Score 6.89e-06
- GHRH: MaGeCK Score 7.03e-06
- SYCP2: MaGeCK Score 7.47e-06
- OSBPL2: MaGeCK Score 7.99e-06
- PTGIS: MaGeCK Score 8.68e-06
- HCK: MaGeCK Score 8.87e-06
- RBPJL: MaGeCK Score 9.24e-06
- C20orf173: MaGeCK Score 9.59e-06
- TGIF2: MaGeCK Score 1.01e-05
- EPB41L1: MaGeCK Score 1.13e-05
- MAP1LC3A: MaGeCK Score 1.14e-05
- MYLK2: MaGeCK Score 1.16e-05
- KIF3B: MaGeCK Score 1.2e-05
- ADIG (adipogenin): MaGeCK Score 1.25e-05
- WFDC3: MaGeCK Score 1.36e-05
- LIN7B (lin-7 cell polarity scaffold B): MaGeCK Score 1.64e-05
- PIGU: MaGeCK Score 1.64e-05
- BPIFA3: MaGeCK Score 1.75e-05
- SLC13A3: MaGeCK Score 1.89e-05
- HECTD2: MaGeCK Score 1.92e-05
- CDH22: MaGeCK Score 1.99e-05
- BPIFB1: MaGeCK Score 2.01e-05
- REM1: MaGeCK Score 2.25e-05
- FOXQ1: MaGeCK Score 2.42e-05
- SAMHD1: MaGeCK Score 2.6e-05
- ANK3 (ankyrin 3): MaGeCK Score 2.76e-05
- PARD6B: MaGeCK Score 2.87e-05
- WSB1: MaGeCK Score 2.92e-05
- ITCH: MaGeCK Score 3.41e-05
- L3MBTL1: MaGeCK Score 3.52e-05
- ADRM1: MaGeCK Score 3.79e-05
- COX4I2: MaGeCK Score 3.87e-05
- BCAS4: MaGeCK Score 3.96e-05
- FBXO11: MaGeCK Score 4.14e-05
- PXMP4: MaGeCK Score 4.42e-05
- NRSN2: MaGeCK Score 4.57e-05
- PCK1: MaGeCK Score 4.62e-05
- NTSR1: MaGeCK Score 4.65e-05
- CTSZ: MaGeCK Score 4.75e-05
- DEFB121 (defensin beta 121): MaGeCK Score 4.88e-05
- HNF4A: MaGeCK Score 4.97e-05
- PLAGL2: MaGeCK Score 5.22e-05
- RPS6 (ribosomal protein S6): MaGeCK Score 5.99e-05
- SACK1C: MaGeCK Score 6.59e-05
- SUN5: MaGeCK Score 6.97e-05
- PCIF1: MaGeCK Score 6.99e-05
- YWHAB: MaGeCK Score 7.02e-05
- ARGFX: MaGeCK Score 7.52e-05
- SLA2: MaGeCK Score 7.84e-05
- MAFB: MaGeCK Score 7.96e-05
- NEURL4: MaGeCK Score 8.23e-05
- FNDC11: MaGeCK Score 8.43e-05
- BACH1: MaGeCK Score 8.92e-05
- EEF1A2: MaGeCK Score 8.96e-05
- PDE3A (phosphodiesterase 3A): MaGeCK Score 9.03e-05
- UBE4A: MaGeCK Score 9.07e-05
- PIK3R1: MaGeCK Score 9.41e-05
- EID2B: MaGeCK Score 9.41e-05
- RBL1: MaGeCK Score 9.45e-05
- C20orf144: MaGeCK Score 9.55e-05
- IER5L: MaGeCK Score 9.93e-05
- GDF5: MaGeCK Score 0.000101
- LBP: MaGeCK Score 0.000101
- PIGK (phosphatidylinositol glycan anchor biosynthesis class K): MaGeCK Score 0.000102
- SNX21: MaGeCK Score 0.000102
- SNAI1: MaGeCK Score 0.000103
- SLPI: MaGeCK Score 0.000104
- OCSTAMP: MaGeCK Score 0.000108
- TCF24: MaGeCK Score 0.000114
- XPOT: MaGeCK Score 0.000114
- ZNF347: MaGeCK Score 0.000116
- ATP9A: MaGeCK Score 0.000123
- TSPAN12: MaGeCK Score 0.000123
- PNMT: MaGeCK Score 0.000124
- LINC02910: MaGeCK Score 0.000125
- CTSA: MaGeCK Score 0.000138
- INSM1 (INSM transcriptional repressor 1): MaGeCK Score 0.00014
- UCKL1: MaGeCK Score 0.000143
- RBBP8NL: MaGeCK Score 0.000145
- PLCB3: MaGeCK Score 0.000148
- AAR2: MaGeCK Score 0.000151
- PCBD1 (pterin-4 alpha-carbinolamine dehydratase 1): MaGeCK Score 0.000155
- RPS28: MaGeCK Score 0.00016
- MYL9: MaGeCK Score 0.000161
- MAP2K7: MaGeCK Score 0.000162
- DEFB116: MaGeCK Score 0.000163
- SERINC3: MaGeCK Score 0.000167
- POFUT1: MaGeCK Score 0.000171
- MYH7B (myosin heavy chain 7B): MaGeCK Score 0.000175
- PMEPA1: MaGeCK Score 0.000181
- DEFB118: MaGeCK Score 0.000185
- RIPOR3: MaGeCK Score 0.000195
- SNRNP27: MaGeCK Score 0.000195
- PSMC1 (proteasome 26S subunit, ATPase 1): MaGeCK Score 0.000198
- TNNC2: MaGeCK Score 0.000205
- DLK1: MaGeCK Score 0.000213
- EPPIN:EPPIN-WFDC6: MaGeCK Score 0.000214
- ANKRD29: MaGeCK Score 0.000215
- DNAJC13: MaGeCK Score 0.000224
- WFDC11: MaGeCK Score 0.000225
- PTPRA: MaGeCK Score 0.000226
- PRSS33: MaGeCK Score 0.000231
- ERGIC3: MaGeCK Score 0.00024
- WASF2: MaGeCK Score 0.000241
- DCAF15: MaGeCK Score 0.000245
- CNOT11: MaGeCK Score 0.000245
- KCNS1 (potassium voltage-gated channel modifier subfamily S member 1): MaGeCK Score 0.000246
- KCTD5: MaGeCK Score 0.000246
- YKT6: MaGeCK Score 0.000247
- XAB2: MaGeCK Score 0.000249
- CEBPZ: MaGeCK Score 0.000254
- DEFB124 (defensin beta 124): MaGeCK Score 0.000262
